CPC006 U937 6H-bo2 (inhibits rad51)-40.0
Homo sapiens, Enrichr library LINCS L1000 Chem Pert

Set type: genes differentially expressed after treatment with a drug or compound
Resource: https://clue.io/

Up-regulated or higher (73):
- PUM2 (pumilio RNA binding family member 2)
- ICA1 (islet cell autoantigen 1)
- CYP2W1 (cytochrome P450 family 2 subfamily W member 1)
- C6orf62 (chromosome 6 open reading frame 62)
- CLEC11A (C-type lectin domain containing 11A)
- RAB11FIP2 (RAB11 family interacting protein 2)
- ACOT13 (acyl-CoA thioesterase 13)
- MAPRE3 (microtubule associated protein RP/EB family member 3)
- ZRSR2 (zinc finger CCCH-type, RNA binding motif and serine/arginine rich 2)
- EDA (ectodysplasin A)
- CAPRIN1 (cell cycle associated protein 1)
- RARB (retinoic acid receptor beta)
- ALPG (alkaline phosphatase, germ cell)
- KRT4 (keratin 4)
- CYP39A1 (cytochrome P450 family 39 subfamily A member 1)
- ADD3 (adducin 3)
- ABR (ABR activator of RhoGEF and GTPase)
- BAIAP2L2 (BAR/IMD domain containing adaptor protein 2 like 2)
- ATAD2 (ATPase family AAA domain containing 2)
- H1-10 (H1.10 linker histone)
- ASGR2 (asialoglycoprotein receptor 2)
- APOD (apolipoprotein D)
- PTK2B (protein tyrosine kinase 2 beta)
- PHC1 (polyhomeotic homolog 1)
- ATP6V0E1 (ATPase H+ transporting V0 subunit e1)
- DENR (density regulated re-initiation and release factor)
- DICER1 (dicer 1, ribonuclease III)
- QKI (QKI, KH domain containing RNA binding)
- CAPN10 (calpain 10)
- APOC4 (apolipoprotein C4)
- HSP90B1 (heat shock protein 90 beta family member 1)
- GRK6 (G protein-coupled receptor kinase 6)
- GRIN1 (glutamate ionotropic receptor NMDA type subunit 1)
- NSDHL (NAD(P) dependent 3-beta-hydroxysteroid dehydrogenase NSDHL)
- NPAS2 (neuronal PAS domain protein 2)
- DCAF11 (DDB1 and CUL4 associated factor 11)
- MELK (maternal embryonic leucine zipper kinase)
- EI24 (EI24 autophagy associated transmembrane protein)
- ZNRF4 (zinc and ring finger 4)
- ST3GAL6 (ST3 beta-galactoside alpha-2,3-sialyltransferase 6)
- ALDH6A1 (aldehyde dehydrogenase 6 family member A1)
- ARIH1 (ariadne RBR E3 ubiquitin protein ligase 1)
- NR2F6 (nuclear receptor subfamily 2 group F member 6)
- TAF1D (TATA-box binding protein associated factor, RNA polymerase I subunit D)
- MIIP (migration and invasion inhibitory protein)
- ITGB3 (integrin subunit beta 3)
- ATP6V1E1 (ATPase H+ transporting V1 subunit E1)
- NSUN6 (NOP2/Sun RNA methyltransferase 6)
- HSPH1 (heat shock protein family H (Hsp110) member 1)
- HCG4B (HLA complex group 4B)
- ABHD5 (abhydrolase domain containing 5, lysophosphatidic acid acyltransferase)
- CLASP2 (cytoplasmic linker associated protein 2)
- BLK (BLK proto-oncogene, Src family tyrosine kinase)
- DTL (denticleless E3 ubiquitin protein ligase adapter)
- CGREF1 (cell growth regulator with EF-hand domain 1)
- C2CD5 (C2 calcium dependent domain containing 5)
- FKBP1A (FKBP prolyl isomerase 1A)
- PHGDH (phosphoglycerate dehydrogenase)
- PRB1 (proline rich protein BstNI subfamily 1)
- CASKIN2 (CASK interacting protein 2)
- HUNK (hormonally up-regulated Neu-associated kinase)
- CD93 (CD93 molecule)
- FZD9 (frizzled class receptor 9)
- ARSL (arylsulfatase L)
- GTF2H3 (general transcription factor IIH subunit 3)
- RMC1 (regulator of MON1-CCZ1)
- CAPRIN2 (caprin family member 2)
- ITPK1 (inositol-tetrakisphosphate 1-kinase)
- THOC2 (THO complex subunit 2)
- CUL9 (cullin 9)
- JMJD6 (jumonji domain containing 6, arginine demethylase and lysine hydroxylase)
- PNLIPRP2 (pancreatic lipase related protein 2 (gene/pseudogene))
- CLEC4A (C-type lectin domain family 4 member A)

Down-regulated or lower (105):
- PTPN13 (protein tyrosine phosphatase non-receptor type 13)
- CNOT6 (CCR4-NOT transcription complex subunit 6)
- CCN2 (cellular communication network factor 2)
- CYP3A43 (cytochrome P450 family 3 subfamily A member 43)
- HLA-B (major histocompatibility complex, class I, B)
- FOXO1 (forkhead box O1)
- LINC00652 (long independently transcribed non-coding RNA 652)
- CBR3 (carbonyl reductase 3)
- KCNS3 (potassium voltage-gated channel modifier subfamily S member 3)
- FUS (FUS DNA/RNA binding protein)
- ETHE1 (ETHE1 persulfide dioxygenase)
- ARF6 (ARF GTPase 6)
- HNRNPAB (heterogeneous nuclear ribonucleoprotein A/B)
- EIF2B2 (eukaryotic translation initiation factor 2B subunit beta)
- KCNJ5 (potassium inwardly rectifying channel subfamily J member 5)
- DSN1 (DSN1 component of MIS12 kinetochore complex)
- SH3BP5 (SH3 domain binding protein 5)
- ANGPT2 (angiopoietin 2)
- MNAT1 (MNAT1 component of CDK activating kinase)
- DAP (death associated protein)
- EED (embryonic ectoderm development)
- IGSF3 (immunoglobulin superfamily member 3)
- AKR1B1 (aldo-keto reductase family 1 member B)
- ARID4B (AT-rich interaction domain 4B)
- URI1 (URI1 prefoldin like chaperone)
- ADRB3 (adrenoceptor beta 3)
- ETF1 (eukaryotic translation termination factor 1)
- JMJD1C (jumonji domain containing 1C)
- BZW1 (basic leucine zipper and W2 domains 1)
- DYNC1I1 (dynein cytoplasmic 1 intermediate chain 1)
- MACROH2A1 (macroH2A.1 histone)
- AIP (AHR interacting HSP90 co-chaperone)
- NRIP3 (nuclear receptor interacting protein 3)
- HBS1L (HBS1 like translational GTPase)
- AOC2 (amine oxidase copper containing 2)
- CNOT8 (CCR4-NOT transcription complex subunit 8)
- BABAM2 (BRISC and BRCA1 A complex member 2)
- GRM2 (glutamate metabotropic receptor 2)
- CLEC1B (C-type lectin domain family 1 member B)
- CPNE6 (copine 6)
- IQCH (IQ motif containing H)
- LAMA3 (laminin subunit alpha 3)
- C6orf47 (chromosome 6 open reading frame 47)
- COBLL1 (cordon-bleu WH2 repeat protein like 1)
- CACNB1 (calcium voltage-gated channel auxiliary subunit beta 1)
- ATP2C1 (ATPase secretory pathway Ca2+ transporting 1)
- DPP6 (dipeptidyl peptidase like 6)
- COMMD8 (COMM domain containing 8)
- GAPDH (glyceraldehyde-3-phosphate dehydrogenase)
- MAPKBP1 (mitogen-activated protein kinase binding protein 1)
- OR10J1 (olfactory receptor family 10 subfamily J member 1)
- KNOP1 (lysine rich nucleolar protein 1)
- ADGRE5 (adhesion G protein-coupled receptor E5)
- NRIP2 (nuclear receptor interacting protein 2)
- BHLHE40 (basic helix-loop-helix family member e40)
- CDC40 (cell division cycle 40)
- GNA11 (G protein subunit alpha 11)
- TNFRSF4 (TNF receptor superfamily member 4)
- GMDS (GDP-mannose 4,6-dehydratase)
- JPT2 (Jupiter microtubule associated homolog 2)
- CDK10 (cyclin dependent kinase 10)
- TFEB (transcription factor EB)
- DDX10 (DEAD-box helicase 10)
- ASAP3 (ArfGAP with SH3 domain, ankyrin repeat and PH domain 3)
- ALDH9A1 (aldehyde dehydrogenase 9 family member A1)
- CHMP6 (charged multivesicular body protein 6)
- TMEM97 (transmembrane protein 97)
- PPID (peptidylprolyl isomerase D)
- OPLAH (5-oxoprolinase, ATP-hydrolysing)
- GYG2 (glycogenin 2)
- DNPH1 (2'-deoxynucleoside 5'-phosphate N-hydrolase 1)
- SERPINA6 (serpin family A member 6)
- GYS1 (glycogen synthase 1)
- CA4 (carbonic anhydrase 4)
- BCLAF1 (BCL2 associated transcription factor 1)
- IGFBP3 (insulin like growth factor binding protein 3)
- ALDOA (aldolase, fructose-bisphosphate A)
- SPEN (spen family transcriptional repressor)
- CNOT3 (CCR4-NOT transcription complex subunit 3)
- TIMM9 (translocase of inner mitochondrial membrane 9)
- EXTL3 (exostosin like glycosyltransferase 3)
- HDAC6 (histone deacetylase 6)
- SESN1 (sestrin 1)
- GATA3 (GATA binding protein 3)
- CPSF6 (cleavage and polyadenylation specific factor 6)
- DLX5 (distal-less homeobox 5)
- IARS2 (isoleucyl-tRNA synthetase 2, mitochondrial)
- TSPAN4 (tetraspanin 4)
- NQO2 (N-ribosyldihydronicotinamide:quinone dehydrogenase 2)
- ABCE1 (ATP binding cassette subfamily E member 1)
- ATXN10 (ataxin 10)
- LDAH (lipid droplet associated hydrolase)
- FOXA2 (forkhead box A2)
- CDC27 (cell division cycle 27)
- HCG4 (HLA complex group 4)
- CD84 (CD84 molecule)
- CCR9 (C-C motif chemokine receptor 9)
- GNAT1 (G protein subunit alpha transducin 1)
- XBP1 (X-box binding protein 1)
- MRPL19 (mitochondrial ribosomal protein L19)
- CNTRL (centriolin)
- SMNDC1 (survival motor neuron domain containing 1)
- ECEL1 (endothelin converting enzyme like 1)
- TNIP1 (TNFAIP3 interacting protein 1)
- FBXO9 (F-box protein 9)
